Organism: Homo sapiens
Source: Enrichr library Disease Perturbations from GEO
Set type: genes differentially expressed in disease samples or models against controls
Resource: http://www.ncbi.nlm.nih.gov/geo/

Up-regulated or higher (195):
ACSL1, ACTG1, ACTN1, ADGRG1, ALDOA, ALOX5, ALOX5AP, ANXA1, ANXA3, APMAP, AQP9, ARG1, ARPC1B, ARPC4, ATF4, ATP5F1E, AZU1, B2M, B4GALT5, BASP1, BCL6, BEX3, BPI, C3AR1, C5AR1,
CALM3, CAMP, CCL5, CCND3, CD14, CD24, CD63, CDC42SE1, CEACAM6, CEACAM8, CFL1, CHI3L1, CHMP2A, CHP1, CLC, CLIC1, CLU, COPE, CORO1A, COX6A1, COX7A2, COX8A, CRIP1, CRISP3, CSF2RB,
CSF3R, CST7, CSTA, CTSA, CTSB, CTSD, CTSG, CYBA, CYP4F3, DDX3Y, DEFA3, DEFA4, DYSF, EEF1A1, EGR1, EIF1, ELANE, ENO1, F13A1, FAU, FCGR3B, FCN1, FLNA, FLOT2, FPR1,
FTH1, GAPDH, GPX1, GSN, GSTO1, GYG1, H1-10, H2AC18, H2AC6, H2BC12, H3P6, HBA1, HBB, HBD, HBG2, HK3, HLA-B, HLA-C, HLA-G, HP, IL1R2, IRAK1, IRS2, ITGA2B, ITGAM,
ITGB2, KDM5D, LAPTM5, LASP1, LBR, LCN2, LGALS1, LTA4H, LTF, MGAM, MMD, MMP8, MMP9, MNDA, MPO, MS4A3, MSRB1, MYL6, MYL9, NCF1, NCF4, NFE2, NFIL3, NFKBIA, NIBAN1,
NKG7, NRGN, OAZ1, PADI4, PARK7, PF4, PF4V1, PFN1, PGAM1, PGD, PGLYRP1, PHC2, PKM, PPBP, PRKAR2B, PRTN3, PSMD4, PTPN6, PYCARD, PYGL, RAB13, RAB31, RAB5C, RAB5IF, RNASE2,
RNASE3, RPL23A, RPL30, RPL37A, RPL39, RPL41, RPS10, RPS11, RPS18, RPS28, RPS4Y1, RRM2, RTN3, S100A11, S100A12, S100A4, S100A6, S100A8, S100A9, S100P, SERPINA1, SLC2A3, SLPI, SNN, SORL1,
SPARC, SRGN, TALDO1, TCIRG1, TCN1, TIMP1, TKT, TLR2, TMSB10, TSC22D1, TSPO, TXN, TYMS, TYROBP, UTS2, VCAN, VCL, VNN1, VNN2, ZYX

Down-regulated or lower (405):
AASDHPPT, ABLIM1, ACLY, ACTB, ACTR2, ACTR3, ADA2, ADAM10, ADAR, ADD3, AKAP11, ANXA7, ARHGEF3, ARID4B, ARL4C, ARPC5, ASAH1, ATG3, ATM, ATP5F1A, ATP5PO, ATP6AP2, ATP6V0E1, ATP6V1G1, BCL11B,
BIRC2, BTF3, BTG1, BTN3A2, BUB3, C11orf58, CALM2, CANX, CAP1, CAPRIN1, CASP1, CASP8, CAST, CBFB, CBX3, CCND2, CCR2, CCR7, CCT4, CCT8, CD164, CD247, CD27, CD37, CD3D,
CD3E, CD4, CD44, CD46, CD48, CD53, CD69, CD74, CD81, CDKN1B, CDKN1C, CELF2, CHKB, CIRBP, CLEC2B, CNBP, CNIH1, COPA, COX4I1, CRLF3, CSDE1, CTDSP2, CTSS, CX3CR1, CXCR4,
CYBB, CYTIP, DAZAP2, DDOST, DDX3X, DDX5, DEK, DGKA, DHX15, DMTF1, DPYD, DUSP1, DYNLT1, DYRK1A, E2F4, EEF1B2, EEF1D, EEF2, EIF1AX, EIF2S3, EIF3A, EIF3CL, EIF3E, EIF3I, EIF3K,
EIF3M, EIF4A2, EIF4B, EIF4G2, ERAP2, ERBIN, EWSR1, FCER1G, FCMR, FLI1, FNIP1, FNTA, FOLR3, FOS, FYB1, GABARAP, GATA3, GCH1, GDI2, GNB1, GNLY, GTF3A, H3-3B, HECA, HLA-DMA,
HLA-DMB, HLA-DPB1, HLA-DQA1, HLA-DRA, HLA-DRB1, HLA-DRB3, HLA-DRB4, HLA-E, HMGN1, HMGN4, HNRNPA1, HNRNPA2B1, HNRNPA3, HNRNPDL, HNRNPK, HNRNPR, HSP90AA1, HSP90AB1, HSPA8, HSPD1, ICAM2, ID2, IFI16, IFI27, IFI44,
IFI44L, IFI6, IFIT1, IFITM1, IFNGR1, IKZF1, IL10RA, IL16, IL18RAP, IL2RB, IL2RG, IL7R, ILF3, IMPA1, IPO7, IRF8, ISG15, ITGA4, ITK, ITM2B, JAK1, JCHAIN, KARS1, KHDRBS1, KLF2,
KLHDC2, KLRB1, KLRD1, KLRF1, LAP3, LAPTM4A, LCK, LCP1, LDHB, LEF1, LIPA, LPAR6, LPXN, LRRFIP1, LTB, LUC7L3, LY86, MACF1, MAL, MAPK1, MAPRE2, MARCKS, MAT2B, MATR3, MBNL1,
MCL1, MDH1, MORF4L1, MORF4L2, MS4A1, MS4A6A, MT2A, MX1, MX2, MYC, MYL12B, MYOM2, NACA, NAGK, NARS1, NCF2, NDFIP1, NELL2, NONO, NOTCH2, NPM1, OAS2, OAS3, OXA1L, PABPC1,
PABPC3, PCBP1, PCNP, PDCD4, PDCD6IP, PDIA3, PFDN5, PGK1, PHB2, PHF1, PHF11, PIK3CD, PLSCR1, PNRC1, POLR2B, PPA1, PPIA, PPP1CC, PPP2R5C, PRDX1, PRF1, PRKACB, PRKAR1A, PRKCH, PSAP,
PSIP1, PSMA3, PSMB9, PSMG2, PTGES3, PTPRC, PUM1, PUM2, PURA, RAC2, RACK1, RAD21, RASGRP1, RBL2, RBM26, RBM3, RBM39, RBM5, RGS2, RHOA, RHOB, RIPOR2, RNASET2, RNF6, ROCK1,
RPL10A, RPL11, RPL12, RPL13, RPL13A, RPL14, RPL15, RPL17, RPL18, RPL18AP3, RPL19, RPL22, RPL23, RPL24, RPL27, RPL28, RPL29, RPL35, RPL36, RPL36A, RPL37, RPL4, RPL5, RPL6, RPL7,
RPL7A, RPL8, RPL9, RPLP0, RPLP2, RPS12, RPS13, RPS15A, RPS16, RPS19, RPS25, RPS26, RPS27, RPS27A, RPS3A, RPS5, RPS6, RPS7, RPS8, RPS9, RSL24D1, RSRC2, S1PR1, SARAF, SATB1,
SELENOF, SELL, SEPTIN2, SEPTIN7, SEPTIN9, SERP1, SERPINB9, SET, SF3A1, SF3B1, SH3BGRL, SKP1, SLC12A7, SLC20A1, SLC38A2, SMC1A, SNAP23, SNHG32, SNRNP200, SNRPB2, SNRPD2, SOD1, SON, SP110, SPON2,
SRP14, SRP72, SRP9, SRSF11, SRSF2, SRSF5, SSBP1, SSR2, ST6GAL1, STAG2, STARD7, STAT1, STAT4, STK17A, STK26, STK38, SYPL1, TACC1, TCF7, TGFBI, TGFBR2, TIA1, TMBIM6, TMX1, TNFAIP8,
TNFSF10, TOMM7, TOP2B, TPT1, TRAF5, TRAM1, TRIM44, TXNIP, UBE2D3, UBE2E1, UBE2L6, UBE4A, UQCRC2, UTRN, UXT, VPS4B, WARS1, XAF1, XIST, XPO1, YME1L1, YTHDC1, YWHAZ, ZBED5, ZBTB18,
ZFP36L2, ZMYND11, ZNF146, ZNF207, ZNF217

Set: Severe acute respiratory syndrome (SARS) C1175175 human GSE1739 sample 165
Study: GSE1739
